Organism: Mus musculus
Source: Enrichr library SysMyo Muscle Gene Sets
Set type: genes differentially expressed in disease samples or models against controls
Resource: http://sys-myo.rhcloud.com/

Down-regulated or lower (145):
2310002L09Rik, 2310015K22Rik, 2310065F04Rik, 6430571L13Rik, A430046D13Rik, Abcb4, Abtb2, Acadm, Ache, Actr3b, Adk, Alas1, Aldh1a1, Apobec2, Aqp4, Arhgap20, Arhgef6, Asb10, Asb11, Asb12, Asb14, Asb18, Atp1b1, Atp8a1, Bpgm,
Ca14, Capn3, Ces1d, Cited4, Dach2, Dhrs7c, Dlat, Dusp10, Efcab6, Egflam, Eml1, Fam131a, Fam78a, Fbp2, Fitm2, Frat2, Frzb, Fsd2, Gadd45g, Gdap1, Gm43672, Gmpr, Got1, Gpd1, Grb14,
H2bc6, Hhatl, Hr, Idh3a, Il15, Irs1, Itm2a, Itpr1, Kbtbd13, Kcna7, Kcnc1, Kcng4, Kcnj12, Kcnn2, Ky, Lmod3, Lrig1, Lrrc38, Lrrc39, Lynx1, Maf, Mafb, Magix, Map2k6, Mdga1,
Mlf1, Mn1, Mtfp1, Mylk2, Neu2, Noct, Nr4a1, Nrep, Ntf5, Nudt4, Osbpl6, Oxct1, P2ry2, Padi2, Paqr9, Pde4a, Pdp1, Perm1, Pfkfb1, Phkg1, Pitpnc1, Pkdcc, Plcl2, Plin3, Plin4,
Plpp7, Ppara, Ppargc1b, Ppm1l, Ppp2r3a, Pptc7, Prss23, Ptp4a3, Ptx3, Rab28, Rab40b, Ramp1, Rasgrp3, Rcan2, Retsat, Rilp, RP23-425N12.2, Rpl3l, Rxrg, Scn4b, Sel1l3, Sh3kbp1, Slc15a5, Slc16a3, Slc25a12,
Slc25a19, Slc2a12, Slc2a4, Slc37a4, Slc41a1, Slc41a3, Slc47a1, Smco1, Smox, St3gal6, St8sia5, Sypl2, Tigar, Tmem25, Tmem65, Tnfaip2, Tpi1, Tuba8, Ufsp1, Wfdc1

Gene set: MGS902 Murine age6wk TA denervated v WT GSE4411
Study: GSE4411
